GSE111247 11 V 9 TEMOZOLOMIDE HUMAN
Homo sapiens, Enrichr library RummaGEO DrugPerturbations 2025

Study: GSE111247
Set type: genes differentially expressed after treatment with a drug or compound
Resource: https://rummageo.com/

Up-regulated or higher (492):
IFFO2, PRDM15, RPS2, AURKB, UTP4, CCL26, WDR1, RFT1, GNB1, DNMT1, PXMP2, MXRA7, FRMD3, SSRP1, PRPF4, ANKRD52, ZFP92, ZNF738, RPS21, NOP56, PA2G4, FUS, H2AX, CCL2, POLE4,
CALM3, HAUS7, MTHFD1, RAD51, RANBP1, NAP1L4, HMGB2, TSR1, FEN1, ZNF530, POTEF, NUP85, ADCY8, RPL3, DBF4B, PNN, ERCC2, MCM7, VARS1, UBTF, RNPS1, LAS1L, POLA2, EIF3B, SUCLG1,
C4BPA, CTPS1, NONO, SFPQ, GRK6, SPC24, ATP5PB, TUBB6, MANSC4, PRDM1, KPNA2, UHRF1, TPI1, METTL3, BCAM, H3-3B, RRM2, PYDC1, KIF22, STK38, PHB2, DNAJC5, HSPA8, DROSHA, HROB,
RPSA, C1QBP, POLE, RPIA, RMDN3, EIF4A1, PPIA, MRPL37, DCPS, TYMS, MRPL51, MCM4, TIPE1, EIF2B1, CEP85, HNRNPM, SRSF2, RACGAP1, NDUFS5, TROAP, ANAPC7, SLC25A15, TIMM21, RUNX3, CHAF1B,
CDC20, XRCC3, SF3B2, CLN6, DAZAP1, IQCC, TAC4, KAZN, SCAF4, PRMT6, PRC1, SRSF7, EHD4, FOXM1, RNASEH2A, PARP16, RPL41, LMNB1, TPM3, CSTF1, C5orf46, DHX15, MRPS27, NAV2, FBL,
CDCA4, CENPP, XRCC1, PFAS, HUNK, SCFD2, TRIT1, LSM4, CCT2, DNAJC17, DDX39A, COPS6, NHP2, SNRNP40, GTSE1, LARS2, SOD1, EXOSC10, PGAM5, ESPL1, XRCC6, NR2C2AP, PRMT5, PDLIM1, SLC25A3,
MYL6, PARK7, RPL10A, U2AF1, AURKA, HNRNPA1L2, ANXA2, TAGLN2, PPM1G, TRAM2, TERF2, DHRS3, MB21D2, ELAVL1, UBE2C, NOP16, MCCC1, VDAC1, CS, PLP2, ACBD7, SRI, UQCRFS1, TACC3, PSRC1,
TAF4, PDE7A, SHPK, PTDSS1, SSMEM1, KIF20A, EDN1, HIRIP3, TARDBP, RFC2, PCDHGB5, CNN2, PRELID1, PPIH, LHFPL6, HADH, FN3KRP, UBE2I, E2F1, CRKL, PM20D2, TRIM14, IPO9, TAF5L, CEP72,
CD101, ALX4, FGB, VPS72, TUBA1C, SLIRP, RPL14, CCT5, ODF2, SACK1D, SKA1, LONP1, IMPDH2, POLA1, NSD2, COL18A1, EWSR1, ABLIM2, TGIF2, EIF2B5, HSP90AB1, HRK, ASF1B, LRR1, TUBG1,
SNRPB, HNMT, FBLN5, GINS3, ARHGAP11B, CAP1, HAPLN1, TRMT44, PKN3, SULF2, ZNF778, ACOT7, MRPL15, BANF1, RUVBL1, YWHAE, PHF8, NUP93, SF3A1, HMGN2, CERKL, KIFC1, MCM3, CERS2, ZNF207,
SNRPF, PLK1, BRD8, VDAC2, MLH1, NUP98, PHF19, ANKFY1, BRD9, FTSJ1, DRC7, NF2, GINS4, RBM3, TTL, NUDT1, NEK6, BCL2L12, SNRPC, PPIL1, LGI1, TRA2A, TRIP13, POC1A, POLH,
MRPL18, CCT7, MACROH2A1, SPAG5, ADAMTS6, ERCC3, SAE1, SNRPA, HNRNPAB, TK1, ERAL1, OSBPL5, PRDX3, CPA4, PITRM1, RPL35, CCNF, AHSA1, PRKD1, PGAM4, HOXC6, AMOTL1, DCLRE1B, EBNA1BP2, CDH13,
ARHGEF39, SH3D19, PCDHAC1, LYPD1, CHAF1A, IQGAP3, NUDC, NUP188, SOWAHB, CKS1B, SLAMF8, PDSS1, JPT1, CCER2, RNF26, FAM120A, CGB8, PARP1, VDAC3, WDR62, YBX1, PTMA, GBP1, MYO19, SAPCD2,
NME1, ZNF649, EIF4H, PRDM12, MCM5, SRSF1, SUV39H1, DUSP7, REEP4, PFN1, LOC102724428, NLE1, C11orf98, BOLA3, ANAPC15, SLC25A5, CAPN2, PSMC3, OR2B6, TGIF2-RAB5IF, PDHA1, EME1, FANCG, VCL, NCAPD2,
STOX1, SUN2, PRNP, TUBA1B, SRSF3, VANGL1, PTCD3, DDX39B, ATP5MF, UBE2S, NTF3, CDC25B, MRPL11, GEMIN5, CCT3, HDGF, KIF18B, EDN2, PSMD2, MYBL2, FKBP4, PRPF8, FKBPL, LDLR, NAA10,
TIMELESS, PRPF19, RFWD3, ATP5MG, GPRIN2, GLE1, EIF4A3, ITSN1, DHX9, RBMX, ARMCX4, LMNB2, TUBB4B, NPAS4, WDR5, PSMC3IP, ANKLE1, HNRNPUL2, HAUS5, NDUFAF5, PYGL, APOBEC3B, NDUFA9, RAD54L, CENPM,
CASC3, SMTN, PRPS1L1, FLNB, CDC45, PIMREG, ILF3, CD320, DYNLL1, ELAC2, CENPO, INCENP, TRAIP, S100A2, SYNJ2, PPIF, LRIG1, GRPEL1, AKAP5, CEBPA, POLE3, C21orf58, ACTG1, COXFA4, EXOSC5,
CSTF2, PPP5C, HNRNPA1, STIP1, SEPHS1, MRPL32, HNRNPUL1, GINS2, E2F8, TRMU, TTF2, CHTOP, NOPCHAP1, ATP5MC1, DNAJC6, POLR3K, ATP13A4, TMEM176B, PNPT1, CDCA3, MAZ, MTA2, TCOF1, HNRNPR, GLRB,
CHD4, ANKRD54, HMBS, ILF2, RAN, TOP3A, SNRPD2, RCC1, EFEMP1, GOT2, CDCA5, EMC8, AUNIP, MRTO4, MRM2, ATP5F1A, LGALS1, MAP4K1, SLFN11, EIF4G2, TRIM28, BIRC5, WDR74, RDH12, THSD8,
PKMYT1, HNRNPH1, CDCA8, ZWINT, NOMO3, HNRNPL, TUBB, WNT2, SNRNP200, EXOSC7, WRAP53, MCM6, DTYMK, SMC1A, PDGFB, PPP2R5D, TCP1

Down-regulated or lower (316):
SEL1L3, IFT70A, VGLL4, P2RX1, SLC17A5, SLC35E1, SCGB1D1, OCLN, LGALS9C, STX3, TBC1D20, PRKAR2B, DNAJC16, LYSET, MOAP1, ZSCAN18, FOXL2, SDCBP, SLC50A1, SAXO1, CCNB3, IL17D, OPTN, ITM2C, ABHD17C,
CD209, BHLHE40, PDXDC1, BLOC1S4, ALPK1, CFAP69, TNFRSF21, PIGC, ORAI3, ZNF222, RCAN2, TPD52L1, PPP4R4, MTNR1B, HSPBAP1, CXCL8, CDNF, CBR1, ASXL3, SELENOS, ABHD4, DERL1, ACAD11, FYN, TSC22D3,
GNPDA1, TXNDC15, HTR7, BEST1, ATF3, PCDHGB1, SPRY2, EAF1, ADAM17, CHRM3, SNORC, SEPHS2, HMGCS1, PPP1R3D, RNASE4, SNN, PLPP6, RHOQ, C14orf119, ANXA7, OSBPL10, MYO15B, IL6R, TENM4, ZMYND8,
STS, TSPYL2, ZNF396, DRC9, SYCE3, RRAGC, HSDL1, NRCAM, GPR37, ATP6V1C1, GPHRB, ALG2, LTAP1, STAP2, GCNT4, COMMD7, LILRA6, PIK3IP1, GOLGA2, MMP28, SLC2A10, HSD17B8, CYB561, OR2L3, PCDHA10,
KIF13B, WLS, ODAD4, RAB7A, EXTL3, RAB31, TLCD1, CRB3, ABHD5, TBX3, RNMT, INSIG1, ANO10, SNX9, MUSK, ING4, MAP1LC3A, SLC9D1, SLC2A3, FBXO38, LEF1, RGS6, HEXA, PDPR, MSMO1,
ZXDA, METTL23, HERPUD1, CARD16, FMNL3, BORCS5, PRXL2A, SGPL1, KCTD18, GTF2IRD2B, TCP11L2, SRD5A3, AGMO, MYO1E, OCEL1, ABHD6, ERCC6, CSTB, SERINC3, TPBG, TRIM56, GABARAPL1, AADACL2, KLHL24, SUSD6,
TSGA10, NBPF11, PHTF1, TYW2, MAGED2, EDEM1, ZNF18, GID4, LONRF1, PSAT1, CALCRL, GALNT15, WASHC2C, DHRSX, OPHN1, CHMP1B, OSBPL2, NEU3, SLC12A6, EEIG1, DHRS7, DNAAF9, ZNF516, GLDN, TMEM260,
C5AR1, IDNK, OST4, DUSP28, NBDY, SEC11C, VPS41, PLCL1, PRSS2, PLEKHG1, CCDC196, BBS12, DUSP3, TGFBR3, MAGED1, B3GNT9, GREM2, SMPDL3A, KIAA1217, ACOT13, NPC2, KCNN4, GSDME, LRATD1, ATG13,
HMOX1, ATP6V0D2, FKBP11, DHX40, CD33, TBL2, KDSR, SCD, PHOSPHO1, ZBED3, TIMM10B, UBE2H, WASHC2A, DEPTOR, FABP3, PCSK9, CREB5, CREBRF, TMOD1, GORASP2, RASA4, TMEM60, WDR37, RNF14, CMIP,
ARHGEF3, CNTFR, PCDHGA6, GNB5, SORCS1, NEK11, EFHD1, APOL1, NSUN4, AKAP13, CA13, ATF4, DOCK9, GPR158, HBP1, EVA1B, ENTPD4, PLPP5, MARCHF8, KREMEN1, DUSP10, APOD, KCNK13, TMEM214, UBAC2,
SC5D, SLC33A1, SYNM, EXD2, MCOLN3, IL1A, ARHGAP24, RAPGEF3, ACD, PLXNC1, TPRG1L, TMEM63A, FLRT3, TRIM2, CHST15, CHORDC1, PCSK1N, SPACA7, KLF4, ATP6V1E1, TBC1D4, FEM1C, SPRED2, CERS1, FGF10,
WIPI1, IFT20, VMAC, LARP6, DNAJB9, GSTA4, JUND, SLC41A2, SLC48A1, ITGA6, ZP4, ARHGAP9, PNRC1, ZNF98, SPATC1, SH3PXD2A, TGFA, CEMIP, IL2, NEBL, IDI1, ELFN1, C9orf72, IAPP, ERP29,
SUMF1, RAMP2, YIPF5, DTNB, PRSS8, RNF185, LRRC37A3, KLF11, SLC15A4, SLC35H1, FOXO4, CERT1, HMGCR, ABHD2, MANSC1, RSPH3
